Set: MSH6
Organism: Homo sapiens
Source: Harmonizome dataset CM4AI KOLF21J CRISPRi Gene Perturbation Atlas
Set type: gene perturbation
Association: gene-gene perturbation associations by differential expression of gene A following perturbation of gene B
Measurement: gene expression by RNA-seq
mutS homolog 6. This gene encodes a member of the DNA mismatch repair MutS family. In E. coli, the MutS protein helps in the recognition of mismatched nucleotides prior to their repair. A highly conserved region of approximately 150 aa, called the Walker-A adenine nucleotide binding motif, exists in MutS homologs. The encoded protein heterodimerizes with MSH2 to form a mismatch recognition complex that functions as a bidirectional molecular switch that exchanges ADP and ATP as DNA mismatches are bound and dissociated. Mutations in this gene may be associated with hereditary nonpolyposis colon cancer, colorectal cancer, and endometrial cancer. Transcripts variants encoding different isoforms have been described. [provided by RefSeq, Jul 2013] (NCBI Entrez Gene Database, 2956)

Increased expression (239):
C1orf87, HTR6, NIPSNAP3B, SIGLECL1, NXPH3, TNNI1, BTLA, CNTNAP4, PNMA5, LRRC14B, CDKN2B, TXLNB, VCX2, LILRA6, C5orf52, PTPRH, LIPK, TAS2R31, FAM3D, SLC22A11, ACR, NDRG1, SBK3, LY86, GJB2,
LRRC56, MTTP, MEIKIN, CCDC38, YY2, LGI1, LRRIQ4, TMEM121, BMP3, PTGS1, PTGS2, REM1, CPB2, KCNE1, RGPD4, DSG3, XCL2, SLC30A4, GABRA6, CA6, SLC39A5, UNC45B, NRROS, GADL1, PCDH8,
LVRN, CLDN9, LOC124906892, DERPC, PNMA8B, GOLGA6L7, OTOA, ZNF726, ROPN1L, ROPN1B, LTB4R2, C2orf72, AANAT, LORICRIN, RTL5, FLACC1, LOC124904542, H4C15, H4C12, SERTM2, PEAK3, DEFB131B, SPDYE9, DIPK1C, VXN,
TEKTIP1, VN1R1, PLN, ACTA2, C7, OVOL1, S100G, RASAL3, INSRR, GLP2R, ZNF575, GGACT, IL31RA, EDAR, DDTL, DLK1, DYNAP, DNAAF1, SLC2A5, PROX2, DOK7, GRAP, OR52E5, LY6K, GCSAM,
SMTNL1, TUBA4B, CLDN5, LEP, PRSS33, GP1BB, NACA2, PRPH, CCL27, CCL25, HHAT, ASTL, BRDT, BMX, C17orf107, PLA2G4D, DLX1, PRAM1, ACSM4, FCRLB, ANKRD62, ENDOU, TSPAN32, HSPB7, FBXO40,
CDC20B, CST7, NIPAL4, HKDC1, ALDH3B1, MAB21L2, CGB7, PCDHGA4, KCNN4, PCDHGA2, HAVCR1, FAM163A, BCL2A1, UBQLNL, AQP7, FBXO48, CTAGE1, CTAGE9, CPSF4L, CYSLTR1, HOPX, ALOXE3, WNT10B, BPIFC, VMO1,
SPDEF, ALOX12B, PTPN7, CCNA1, GRAP2, GCM2, RAD9B, CTRB1, SHISA3, FGF4, FAM81B, EBI3, PASD1, ICAM5, OXER1, NKPD1, IL37, PSMA8, OR14A16, GSC2, ACKR3, PSG3, POTEJ, EFCAB12, NMBR,
PCDHAC2, IL25, POU3F2, WFDC10A, SCN3A, NPAS4, NOX3, SERF1A, COL11A2, TGDS, AK8, ZNF354C, IL11, CXCL14, PEX12, LHFPL2, PLEKHA5, LACC1, GSK3B, ASPNAT, MYO5A, TECR, MCMDC2, SCAPER, ORMDL3,
FKBP6, TTK, RHOC, TIMM44, FUCA1, PSD, CCDC74B, OCA2, TTC22, TMEM179, ZNF444, PLAGL1, COTL1, SNTG1, RPL38, PTGES2, CACNA1H, RNASEL, RGPD1, CA7, SLC30A5, SYN3, MT1X, CHST11, WDR55,
PRKAR2A, UNC119B, CRYBG3, KCNMB2, HIVEP1, RPS6KA5, GAL3ST3, ZNF233, C18orf54, MPDU1, TRPV1, RAB39A, BOLA2B, PHF3

Decreased expression (120):
SOST, COLEC10, CX3CL1, HES3, GABRA4, SLA2, IQCJ, SULT1A2, ABHD1, FBLL1, FLI1, CBFA2T3, CYP2J2, CLCA1, B3GNT8, CCDC83, ADAM21, UAP1L1, ZNF492, CRYBB3, PROKR1, SDR42E2, XKR7, EEF1AKMT3, OTP,
MINAR2, TENT5D, SERPINE1, KLF4, CAMK2A, ZXDB, PSMD7, FXR2, BPHL, PAPPA2, NYAP1, ZNF169, LCTL, NPB, CD82, CFAP221, ZNF284, SMIM18, SHD, RAB40A, HRH4, FAM133A, KMT2A, TONSL, FBXO31,
MAMDC2, ZNF785, RAB32, YLPM1, DDX46, PPP1CC, ACTC1, NUP88, PSMB6, ZNF92, CCNB1IP1, RAMP2, LIMK2, ZNF597, PCDH1, TRABD2A, COPS8, RELL1, DPYSL2, TFAP4, HMGCS1, RPL26, NXNL2, P2RX5, KCNE5,
SDHAF4, MSH6, NRG4, SLCO1B1, SPPL2B, LNP1, NIT2, H4C9, INKA1, SLC5A4, KCND1, RSPH1, SLC35D4, ENPP2, DHX35, MXRA8, HSP90AB1, LGI4, EXTL2, MITF, AKAP7, SPIRE1, ANOS1, SLC7A5, NXT1,
WDR48, GRIPAP1, ERP29, KRCC1, THAP10, QRSL1, TSSK3, ZMAT4, B3GAT3, AP1AR, CIAO3, USE1, UBE2D4, EDNRB, TUBB2A, RABL3, SFMBT2, OLFML2B, USP16, MAFF
